Organism: Homo sapiens
Source: Harmonizome dataset Tahoe Therapeutics Tahoe 100M Perturbation Atlas
Set type: drug perturbation
Association: gene-drug perturbation associations by differential expression of gene following drug perturbation
Measurement: gene expression by RNA-seq

Increased expression (100):
- NLGN1 (neuroligin 1)
- LSAMP (limbic system associated membrane protein)
- NRG3 (neuregulin 3)
- RPS3 (ribosomal protein S3)
- FN1 (fibronectin 1)
- HSP90AA1 (heat shock protein 90 alpha family class A member 1)
- HSP90AB1 (heat shock protein 90 alpha family class B member 1)
- IMMP2L (inner mitochondrial membrane peptidase subunit 2)
- SERPINA3 (serpin family A member 3)
- RPL23 (ribosomal protein L23)
- FMN1 (formin 1)
- ANGPTL4 (angiopoietin like 4)
- VIM (vimentin)
- PTMA (prothymosin alpha)
- B2M (beta-2-microglobulin)
- SERPINE2 (serpin family E member 2)
- FRMD4A (FERM domain containing 4A)
- PKM (pyruvate kinase M1/2)
- AKAP12 (A-kinase anchoring protein 12)
- RPL3 (ribosomal protein L3)
- CHST11 (carbohydrate sulfotransferase 11)
- DST (dystonin)
- RPS12 (ribosomal protein S12)
- FMNL2 (formin like 2)
- RACK1 (receptor for activated C kinase 1)
- TPI1 (triosephosphate isomerase 1)
- SEPTIN9 (septin 9)
- FNDC3B (fibronectin type III domain containing 3B)
- IFI6 (interferon alpha inducible protein 6)
- AGAP1 (ArfGAP with GTPase domain, ankyrin repeat and PH domain 1)
- IGF1R (insulin like growth factor 1 receptor)
- SLC39A11 (solute carrier family 39 member 11)
- NAP1L1 (nucleosome assembly protein 1 like 1)
- TMSB10 (thymosin beta 10)
- RAD51B (RAD51 paralog B)
- ENO1 (enolase 1)
- EEF2 (eukaryotic translation elongation factor 2)
- PFKFB4 (6-phosphofructo-2-kinase/fructose-2,6-biphosphatase 4)
- ZBTB20 (zinc finger and BTB domain containing 20)
- FLNA (filamin A)
- HNRNPA2B1 (heterogeneous nuclear ribonucleoprotein A2/B1)
- BACE2 (beta-secretase 2)
- DIP2C (DIP2 acetate--CoA ligase C (putative))
- RPL11 (ribosomal protein L11)
- EHBP1 (EH domain binding protein 1)
- RERE (arginine-glutamic acid dipeptide repeats)
- TRIO (trio Rho guanine nucleotide exchange factor)
- TNNC1 (troponin C1, slow skeletal and cardiac type)
- MSI2 (musashi RNA binding protein 2)
- RNF213 (ring finger protein 213)
- RPS4X (ribosomal protein S4 X-linked)
- FLNB (filamin B)
- GALNT2 (polypeptide N-acetylgalactosaminyltransferase 2)
- HNRNPU (heterogeneous nuclear ribonucleoprotein U)
- HDAC4 (histone deacetylase 4)
- ASPH (aspartate beta-hydroxylase)
- SIPA1L1 (signal induced proliferation associated 1 like 1)
- LRMDA (leucine rich melanocyte differentiation associated)
- SPTBN1 (spectrin beta, non-erythrocytic 1)
- TPM3 (tropomyosin 3)
- PGK1 (phosphoglycerate kinase 1)
- KTN1 (kinectin 1)
- PPFIBP1 (PPFIB scaffold protein 1)
- RPS17 (ribosomal protein S17)
- PARP14 (poly(ADP-ribose) polymerase family member 14)
- ZMIZ1 (zinc finger MIZ-type containing 1)
- DDX5 (DEAD-box helicase 5)
- HLA-A (major histocompatibility complex, class I, A)
- HNRNPH1 (heterogeneous nuclear ribonucleoprotein H1)
- MAGI2 (membrane associated guanylate kinase, WW and PDZ domain containing 2)
- SFTPA2 (surfactant protein A2)
- BNIP3L (BCL2 interacting protein 3 like)
- MDGA2 (MAM domain containing glycosylphosphatidylinositol anchor 2)
- PRRC2C (proline rich coiled-coil 2C)
- RRBP1 (ribosome binding protein 1)
- FHIT (fragile histidine triad diadenosine triphosphatase)
- MAML3 (mastermind like transcriptional coactivator 3)
- EIF2AK2 (eukaryotic translation initiation factor 2 alpha kinase 2)
- IFI44L (interferon induced protein 44 like)
- ENO2 (enolase 2)
- CTBP2 (C-terminal binding protein 2)
- RPL37A (ribosomal protein L37a)
- PLEC (plectin)
- IGF2BP2 (insulin like growth factor 2 mRNA binding protein 2)
- LDHA (lactate dehydrogenase A)
- AHNAK (AHNAK nucleoprotein)
- NDRG1 (N-myc downstream regulated 1)
- CNKSR3 (CNKSR family member 3)
- PHF21A (PHD finger protein 21A)
- TMTC2 (transmembrane O-mannosyltransferase targeting cadherins 2)
- SVIL (supervillin)
- SP100 (SP100 nuclear body protein)
- RPS19 (ribosomal protein S19)
- KCNQ5 (potassium voltage-gated channel subfamily Q member 5)
- DIAPH2 (diaphanous related formin 2)
- NPM1 (nucleophosmin 1)
- NRP2 (neuropilin 2)
- ARID1B (AT-rich interaction domain 1B)
- MAGI3 (membrane associated guanylate kinase, WW and PDZ domain containing 3)
- PITPNC1 (phosphatidylinositol transfer protein cytoplasmic 1)

Decreased expression (100):
HSPA5, GAPDH, HSP90B1, PABPC1, TXNRD1, MAP1LC3B, CANX, ACTG1, ERBIN, GARS1, ANKRD1, TSC22D2, RPL38, BIRC6, CXCL8, RPS6KC1, AP2B1, RB1CC1, EXT1, EIF1, ABL2, ACBD3, TRPC4AP, RTN4, KPNB1,
SREBF2, TMEM263, ELL2, ZFAND6, NAMPT, TAF1D, IL1RAPL1, MT1X, KLHDC10, KHDRBS1, CDC27, EPS8, NEK7, TMEM41B, TFPI2, CAPZA1, ANXA5, NF1, KDM3A, PSME4, MSANTD3, BRWD3, IL6ST, FBXL2, IARS1,
GOLGA4, FNIP1, COPB1, SPAG9, RPS6KA3, TPST1, VEZT, COPA, SMURF1, BLZF1, WAC, TFG, CHCHD2, VDAC1, SLC25A36, GORASP2, ZNF207, TENT2, USP3, ANXA2, FHIP1A, SNX9, TBC1D23, RASAL2, ARFGEF2,
KPNA1, UBA6, PRKCI, IPO7, HIF1A, C6orf62, SEC24D, G2E3, PDIA3, WDR26, BZW1, RAD21, TTC3, PAIP2, SLC7A11, SSR3, NAP1L4, RPS23, EMP1, TP63, HNRNPD, TUBB6, SLC35A3, SEC23A, CCSER2

Set: Diammonium Glycyrrhizinate_SK-MEL-2
Diammonium Glycyrrhizinate perturbation in SK-MEL-2 cell line (Tahoe Therapeutics)
